Organism: Homo sapiens
Source: Enrichr library L1000 Kinase and GPCR Perturbations
Set type: genes differentially expressed after knockdown, knockout, mutation or overexpression of the named gene
Resource: https://clue.io/

Up-regulated or higher (300):
SLC17A2 GABRA6 NPY4R SLC17A5 CACNA1C LIM2 NSUN7 HP ADAM18 H4C13 TXNIP PSMB7 ARSD RXFP3 UBQLN4 CARD9 IFRD1 KDM8 ASMTL-AS1 FLJ20712 ZFYVE9 ITIH2 MYO15A PRY FGF2
CSN2 MYO1F MTRF1L MRPL41 ANKRD34C SYN3 ZBED4 HYDIN GUCA1A IFNA7 TMEM151B SPAG8 IDUA DHX58 GPX5 SPA17 PNMT SLC52A1 DLGAP2 AMN KRT32 MAPK8IP3 GPATCH2 MAP1S NPEPL1
TAF7 SLC25A30 ZNF362 PLAAT2 BLZF1 IGFBP7 KLF17P1 QTGAL DYNC2I1 LINC02249 RGS5 NPY6RP CEP152 H2AC15 CHMP5 C1orf54 WFS1 FOXK2 NLGN3 DRD4 MAGIX ALOX15 DNAH3 FOLR3 GALR1
ZMAT5 UNC13A MYL7 LRCH1 HK1 CD68 NOS1 OR7C1 CNOT2 ALMS1 SNAI1 GJA9 KLHL29 LOC100294145 CHAT CRELD1 PLPPR4 SOX1 CD248 C8A H3C6 DIAPH2-AS1 DMPK SYT12 LINC00342
AVPR1B FOXP3 SSUH2 MAPRE3 CCNC CSNK1D PNO1 NDUFB8 MMS19 UPF1 TSHZ2 SCNN1G PSG11 C5AR2 PCDH11Y RPS15 LRRC19 HOXA11 HEXA-AS1 SEC14L4 TMEM177 MED25 NPDC1 EIF5B REN
BTC BICDL1 C3orf36 SLC38A3 RBM26 MYT1L P2RY4 PSG3 RPUSD2 CSH2 MAML3 OR2H2 CDHR2 CA5A SLC4A5 OR3A1 GFRA1 ETV2 RPS2P45 NCKAP1 SOX17 BTRC RPS3A DRC11 TBX6
GJB5 RAB3B EFCAB6 ZNF214 BCO1 NDST4 RUNX2 DLEC1 RBM17 FRMPD4 RPL13 PGM3 LPAR4 VSX1 SZT2 MMACHC SCIN DNAI1 WDR45B WNT2B GABRG2 ASTN2 SYNM EHHADH TMEM74B
GFER SNX15 HOXA6 GH2 DIP2A IL22RA1 TAS2R14 GLP1R UST BZW2 KIR3DX1 FYN SASH3 MAX MAPK4 GPR75 CBR1 GSTM2 NAP1L2 HRH4 ELF3 TWF1 F11 FOXB1 THAP10
PPY2P PSG6 SH3TC1 PSMA6 APIP GRM8 LOC647070 CNNM2 LILRB3 TRPC7 RPL10 RGR CAMTA2 DKFZP547G183 MGC12488 PCDH11X ADAMDEC1 APBB1IP ACTMAP PDE12 CFHR5 GOLGA8G ALDOC ZNF287 LCOR
EML2 NR2E1 BTF3 LARP7 CCDC71 ARHGEF15 RPA4 DCHS2 ADCY9 GAPDH FLJ11292 RCAN1 HSD17B2 ANXA10 SEC31B LHB YIPF4 GNAO1 LOC100130331 SLC35E3 CAAP1 ERC2-IT1 USB1 MATN1 GRIA3
BCL2L2 POMC MGC2889 LAMA1 FAM224A ZXDB HOXB8 HNRNPC MAD1L1 FGF22 SIGLEC8 CDADC1 MAP1A PLA2G2E TGFB2 RPL3 ZFHX2 NALF2 AOC4P CRX RFPL1S SUN1 CACNA1E H4C1 TUB
TMEM161A IL15RA RPL29 NHERF4 RNF31 TIAM2 FLOT2 STRN GPR162 COPE ETV6 STYK1 ZNF471 RBM12B-AS1 HOXB6 QSER1 SNX5 SCNN1A S1PR5 DRICH1 NCOA1 KIF2A MOGAT2 PGR PEX5L

Down-regulated or lower (300):
SMAD4, DCAF11, ALKBH4, ROS1, GMEB1, C1orf159, NUP107, GNAS, RPL7A, NDUFAF7, PTPN21, ZDHHC3, KIF18A, PPP2R5A, GPATCH8, OSBPL10, TIMM22, METTL2B, SPOUT1, R3HDM1, CD37, GHR, CYP20A1, CLUL1, ITSN2,
SSX3, EZH1, CIC, CALU, ZNF155, SOX4, KANK2, RBM4B, LOC254896, XRCC6, H2BC9, UQCRFS1, ANTXR1, GON4L, TMEM185B, CAPZB, SH3BP1, SAGE1, NCKAP1L, BRD1, PIK3R4, POLR2J2, TRIM25, SPTLC2, AUNIP,
ARAF, DENND1A, DSTNP2, SS18L1, INTS14, CYREN, NOL9, PRKAR2A, PLAUR, RSF1, STYXL1, HJURP, POLA2, HMGA1, MBOAT7, CPSF1, H2BC11, TACC1, SNTB2, CNTN6, CCR10, MTMR12, G6PD, THOC1, SMG6,
HDC, PPP2R2D, NAP1L4, OSM, ARFRP1, INKA2, RABIF, RFX2, DNAJB12, PFKM, MAP2K6, CSNK1G1, MCAT, EFS, ARF6, SLC6A16, H2AC11, SMURF1, RPS6, MEX3D, STK16, EIF4G2, LEF1, ATG16L1, CYP3A43,
PLCG1, ANAPC2, F12, NUDT13, PIK3C3, H2BC10, MTG1, SLC31A1, ZNF813, DBN1, CAT, PLIN2, POLE, TINF2, KLF5, ASF1B, RECQL5, XRCC3, TRIM48, BMP1, PEX16, COL7A1, BTK, EXO1, AFG2B,
MAP4K2, CDC25A, RAD51B, RFC5, SYNC, ZNF672, DSPP, TWF2, SNRNP35, TUBG1, KIFC1, MYH1, PRKRA, RCE1, SH3TC2, EVC, RBL2, ZNF358, HIPK1, DNASE1L1, EXOSC2, ALKBH1, SNX4, METTL13, STOML2,
CDC25C, DNAJC9, BAD, LEPROTL1, ZBTB14, ZNF142, TYMS, IPO9, SETD6, CTRL, CNNM3, CENPS, TBC1D13, MBL1P, PTPN6, OSGEPL1, KLHL28, FEN1, BCL11B, NPTXR, MAPK1IP1L, FBXL2, RHOD, CBFB, CDK5RAP2,
PCF11, LTN1, SLC9A7, BRWD1, FANCC, YKT6, STK17B, CDCA8, OXT, BLMH, CEP85, PLK4, APTX, NABP2, TMEM109, MACROH2A1, TCL6, DDAH2, SPAG5, SEMA4C, FHOD1, ELN, PRR3, CENPO, SLC68A1,
SPHK1, DCAF15, ASTE1, TEX261, TRIB3, BORCS8, TOP3A, CIAPIN1, PSMC3IP, CHAF1B, ABI2, GINS3, SIRT5, FCAR, PSMC1, GOSR2, KDM4D, TSSC4, ARMC8, KLHL27, RRM1, NOX5, RPL24, INAVA, STAT1,
KPNA3, TAPBP, SPIB, INTS7, PSMD7, EBP, ST7L, MAP3K10, GTF3C4, H2BC3, MARCKSL1, CST8, MOSPD3, ZWINT, IMPG2, EDN2, ZDHHC6, MANBA, TRAIP, PCYOX1, CEP192, GBA1LP, BFSP1, ZGPAT, PARP4,
IHH, PSMB6, CIZ1, FZR1, PXMP4, ATG13, FAM66D, THOC5, VN1R1, MTMR9, TROAP, TMEM187, DPF2, WDR55, RIBC2, ENG, TRAM2, UBTF, PKP3, SPSB3, UBQLN3, PPEF2, POLDIP3, CRIP2, CNGB3,
CLDN16, RAC3, POM121, CASP6, SLC35F5, STAT2, MUS81, C1orf35, NT5DC2, EPN1, SUPT20H, H2AC14, SPRING1, LUM, MORC3, NFX1, ESRP2, PDE11A, ZNF613, POGLUT1, CYTH1, CELSR3, CCSER2, BIRC5, E2F1

Gene set: PTK7 knockdown 96h A549
